# CPC009 VCAP 24H-BRD-K74561903-10.0

Organism: Homo sapiens
Source: Enrichr library LINCS L1000 Chem Pert
Set type: genes differentially expressed after treatment with a drug or compound
Resource: https://clue.io/

Up-regulated or higher (39):
EFCAB11, OGFRL1, GABBR2, MTCL1, ADCK2, IL17RC, NRCAM, PHKB, XK, CCDC91, EIF1AX, CASP10, ALPG, ARID1A, CD24, MAB21L1, DKK3, AOX1, LOXL3, NRSN2, DUSP22, APOC1, ALDH4A1, ATP2B3, EPAS1,
BNIP3L, LST1, FERMT2, ANK2, ZNF862, PPP2R5A, IL1R1, GOLGB1, NRTN, ANK1, PHC1, CREB1, ERBB3, NRG1

Down-regulated or lower (19):
ELK4, ATOSB, OLFML2B, PCMT1, EDEM1, COL1A2, PFKL, RAB31, CRYZ, PAFAH1B3, SHTN1, DDB1, CDK10, ATXN10, ADCY2, ECEL1, SATB1, DSP, HBS1L
